# CPC010 HCC515 6H-tramadol-10.0

Organism: Homo sapiens
Source: Enrichr library LINCS L1000 Chem Pert
Set type: genes differentially expressed after treatment with a drug or compound
Resource: https://clue.io/

Up-regulated or higher (80):
- HSPG2 (heparan sulfate proteoglycan 2)
- SLC1A4 (solute carrier family 1 member 4)
- RASA1 (RAS p21 protein activator 1)
- NRIP3 (nuclear receptor interacting protein 3)
- MARS1 (methionyl-tRNA synthetase 1)
- PRY (PTPN13 like Y-linked)
- PRNP (prion protein (Kanno blood group))
- ASAP2 (ArfGAP with SH3 domain, ankyrin repeat and PH domain 2)
- PMS2P5 (PMS1 homolog 2, mismatch repair system component pseudogene 5)
- IL16 (interleukin 16)
- HAVCR1 (hepatitis A virus cellular receptor 1)
- KRIT1 (KRIT1 ankyrin repeat containing)
- PGGT1B (protein geranylgeranyltransferase type I subunit beta)
- NPR1 (natriuretic peptide receptor 1)
- GSAP (gamma-secretase activating protein)
- INTS9 (integrator complex subunit 9)
- WASHC3 (WASH complex subunit 3)
- TANC2 (tetratricopeptide repeat, ankyrin repeat and coiled-coil containing 2)
- NPBWR2 (neuropeptides B and W receptor 2)
- PNP (purine nucleoside phosphorylase)
- DHX38 (DEAH-box helicase 38)
- CPNE6 (copine 6)
- CLCNKB (chloride voltage-gated channel Kb)
- NOS2 (nitric oxide synthase 2)
- PATJ (PATJ crumbs cell polarity complex component)
- RGS9 (regulator of G protein signaling 9)
- LMX1B (LIM homeobox transcription factor 1 beta)
- ASB4 (ankyrin repeat and SOCS box containing 4)
- IMPG1 (interphotoreceptor matrix proteoglycan 1)
- KIF22 (kinesin family member 22)
- ADAMTS8 (ADAM metallopeptidase with thrombospondin type 1 motif 8)
- PTPN21 (protein tyrosine phosphatase non-receptor type 21)
- SERPINA6 (serpin family A member 6)
- UCP3 (uncoupling protein 3)
- KCND3 (potassium voltage-gated channel subfamily D member 3)
- CCDC30 (coiled-coil domain containing 30)
- KAT7 (lysine acetyltransferase 7)
- KDM3A (lysine demethylase 3A)
- TCTN1 (tectonic family member 1)
- PIP4K2A (phosphatidylinositol-5-phosphate 4-kinase type 2 alpha)
- KHDRBS3 (KH RNA binding domain containing, signal transduction associated 3)
- ALG12 (ALG12 alpha-1,6-mannosyltransferase)
- DTNA (dystrobrevin alpha)
- OGT (O-linked N-acetylglucosamine (GlcNAc) transferase)
- TALDO1 (transaldolase 1)
- ETF1 (eukaryotic translation termination factor 1)
- FOXD3 (forkhead box D3)
- PIP (prolactin induced protein)
- PMP22 (peripheral myelin protein 22)
- KERA (keratocan)
- SNHG20 (small nucleolar RNA host gene 20)
- DPT (dermatopontin)
- KLHL9 (kelch like family member 9)
- OR7A5 (olfactory receptor family 7 subfamily A member 5)
- CPSF4 (cleavage and polyadenylation specific factor 4)
- ITGBL1 (integrin subunit beta like 1)
- HUS1 (HUS1 checkpoint clamp component)
- LSM14A (LSM14A mRNA processing body assembly factor)
- DPF2 (double PHD fingers 2)
- PPP1R14B (protein phosphatase 1 regulatory inhibitor subunit 14B)
- AHCYL2 (adenosylhomocysteinase like 2)
- GPRASP3 (G protein-coupled receptor associated sorting protein family member 3)
- NFIB (nuclear factor I B)
- MOCS2 (molybdenum cofactor synthesis 2)
- NRG1 (neuregulin 1)
- HUNK (hormonally up-regulated Neu-associated kinase)
- PSG3 (pregnancy specific beta-1-glycoprotein 3)
- IL6ST (interleukin 6 cytokine family signal transducer)
- KCNS3 (potassium voltage-gated channel modifier subfamily S member 3)
- TIMM22 (translocase of inner mitochondrial membrane 22)
- LOX (lysyl oxidase)
- EPS8 (EGFR pathway substrate 8, signaling adaptor)
- DLD (dihydrolipoamide dehydrogenase)
- NPR2 (natriuretic peptide receptor 2)
- SEC63 (SEC63 protein translocation regulator)
- ZNF821 (zinc finger protein 821)
- TM9SF1 (transmembrane 9 superfamily member 1)
- FMO5 (flavin containing dimethylaniline monoxygenase 5)
- PEBP1 (phosphatidylethanolamine binding protein 1)
- C2CD5 (C2 calcium dependent domain containing 5)

Down-regulated or lower (29):
- ATF7IP (activating transcription factor 7 interacting protein)
- CCL5 (C-C motif chemokine ligand 5)
- DPT (dermatopontin)
- TNFRSF4 (TNF receptor superfamily member 4)
- CLTA (clathrin light chain A)
- EHMT1 (euchromatic histone lysine methyltransferase 1)
- HLA-DRA (major histocompatibility complex, class II, DR alpha)
- GABRR2 (gamma-aminobutyric acid type A receptor subunit rho2)
- ARHGEF6 (Rac/Cdc42 guanine nucleotide exchange factor 6)
- ASGR2 (asialoglycoprotein receptor 2)
- PPIL2 (peptidylprolyl isomerase like 2)
- CASP10 (caspase 10)
- PGRMC1 (progesterone receptor membrane component 1)
- APOC4 (apolipoprotein C4)
- IGFBP2 (insulin like growth factor binding protein 2)
- HDGFL3 (HDGF like 3)
- ACSBG1 (acyl-CoA synthetase bubblegum family member 1)
- GATA3 (GATA binding protein 3)
- TBP (TATA-box binding protein)
- HSD17B12 (hydroxysteroid 17-beta dehydrogenase 12)
- CINP (cyclin dependent kinase 2 interacting protein)
- AP1M2 (adaptor related protein complex 1 subunit mu 2)
- EPHA7 (EPH receptor A7)
- ASIC2 (acid sensing ion channel subunit 2)
- AKR1C1 (aldo-keto reductase family 1 member C1)
- MTERF3 (mitochondrial transcription termination factor 3)
- ATP2C1 (ATPase secretory pathway Ca2+ transporting 1)
- CENPM (centromere protein M)
- BLK (BLK proto-oncogene, Src family tyrosine kinase)
